Gene list: Lopinavir_NCI-H661
Species: Homo sapiens
Database: Harmonizome dataset Tahoe Therapeutics Tahoe 100M Perturbation Atlas
Description: Lopinavir perturbation in NCI-H661 cell line (Tahoe Therapeutics)
Set type: drug perturbation
Association: gene-drug perturbation associations by differential expression of gene following drug perturbation
Measurement: gene expression by RNA-seq

Increased expression (100):
HSP90AB1, THBS1, MYH9, TRIO, AHNAK, XPO1, HNRNPU, NPM1, PABPC1, EEF2, NFKBIA, TPM3, DNAJC5, H1-4, RPL3, PPP1R15A, H1-5, CDC73, SET, GPC4, YES1, EEF1A1, MEMO1, KMT2E, AKAP13,
HNRNPA1, HNRNPDL, NCKAP1, PRPF8, PTPN11, MACF1, ENAH, SPTAN1, DDAH1, H1-2, POLR2B, RIGI, PDLIM5, NUP58, ADGRL3, APLP2, DYRK1A, MED13L, FUBP1, KMT2A, CSNK1A1, NUDC, PTPRJ, MYO10, TPM1,
CCNY, RPSA, UBC, SUCO, SMURF2, BAZ1A, PRKDC, SMG1, YWHAG, ZNF462, PPP4R1, FOXP2, YAP1, MKI67, TARDBP, UBE2V1, UPP1, EMC1, FRY, ADAM9, PER1, CHD4, SHROOM3, NOTCH2, NFE2L1,
PAFAH1B2, BMPR1A, UBP1, VIRMA, NFKB1, CERT1, CYTH3, PICALM, TAB3, PPFIBP1, RAD21, PEG10, ARHGAP21, XRCC6, SSBP3, ZFP30, LUC7L3, PBX3, PRKCI, ACER3, SYDE2, HNRNPC, SINHCAF, ACVR1, RHOA

Decreased expression (100):
VIM, TMSB10, GAPDH, DST, PTMA, RPLP1, RPS16, ERBB4, TPT1, HSP90B1, RPL35A, BMPR2, RPS8, RPS6, RPS19, PPP1R12A, HS3ST5, PARD3B, GNAS, CADM2, SLC38A2, GARS1, SRP54, NFAT5, WSB1,
PHIP, LOC102724023, SFRP4, HNRNPH1, MARCKS, TUBA1B, SNX6, BIRC6, RPLP2, FBXO11, CNRIP1, EIF5B, MYL12B, RPL11, TMSB4X, SLC25A5, CTNNA2, RPL38, MDK, RAB31, RPL37A, MT2A, ACTG1, RPLP0, RPL30,
RPS21, HMGB1, BACH2, RPL36, ZFAND3, G2E3, PGK1, RPS4X, NTM, RPL36A, PFN1, KIF20B, PNRC1, NOP58, SYT1, ID1, CENPF, RPS3, JMJD1C, DNAJC1, CALM1, HNRNPD, RALGAPA1, RPS29, RPL34,
RPS27A, SEPTIN7, S100A9, RPL9, RPS20, CTNNA3, RDX, COL11A1, PCLO, DEK, ATP5F1E, MORF4L2, HSPB1, UACA, SMCHD1, CENPE, NAMPT, FSCN1, ELF2, SMYD3, ANK2, RPL28, RPL19, MYL12A, PGAP1
